CI-1040
Homo sapiens, Enrichr library LINCS L1000 Chem Pert Consensus Sigs

Set type: genes differentially expressed after treatment with a drug or compound
Resource: https://maayanlab.cloud/sigcom-lincs/#/Download

Up-regulated or higher (244):
ADGRE1 ALCAM ALDH2 ANGPT1 ANKRD28 APLP2 ARHGAP32 ASS1 ATF3 ATP2A3 ATP6V1A AZGP1 BACH2 BANK1 BASP1 BEX1 BEX3 BHLHE41 BMP7 CA2 CAP2 CBR3 CCN2 CD200 CD52
CD59 CD9 CDC20 CDH11 CDK11A CDKN2C CHAC1 CHI3L1 CHMP7 CHRNA1 CNTNAP2 COL11A1 COL9A2 CREB1 CSRP2 CXCL14 CYCS DAD1 DDX50 DEPDC1 DEPTOR DHRS2 DLC1 DLK1 DLX2
DNAJA3 DNAJB6 DNMT3A DOK5 DYNC1I2 ECM1 EFHD1 EIF2B4 EIF3K ELMO1 ELN ELOVL5 EMP2 ENPP1 ENTPD4 ERBB2 ESYT1 EZR FABP4 FABP7 FADS3 FAM107A FASN FCRL2 FLI1
FOLR1 FOXG1 FSD1 FXYD6 G0S2 GADD45B GAL GAP43 GJA1 GLA GMPR GPA33 GPR17 GSTM3 HACD3 HAS2 HAT1 HEBP1 HK1 HLA-DOB HPGD HSPA8 HTRA2 ID3 ID4
IFIT1 IFRD2 IMP4 ITGAE ITGB1BP1 ITPR3 JAM2 JUNB KLF10 KLF2 LDHB LEF1 LMO3 LPAR2 LPL LRRN3 LTB MAMLD1 MAOB MDK MEF2C MFAP3L MICAL2 MRPS16 MSLN
MT1E MTA1 MYBL1 MYBPC1 MYH14 NAMPT NAV2 NAV3 NBPF10 NDFIP1 NDRG4 NEO1 NFKBIA NGLY1 NMU NNMT NPY1R NR4A2 NRGN OPCML OXA1L P3H2 PBX3 PCSK1N PDGFA
PDP1 PELI1 PENK PFKM PIK3C2A PIP5K1B PKIA PLP1 PMP2 PNP PODXL PON3 PPBP PPP1R3C PRAF2 PRKCA PRKRA PRMT5 PROM1 PSAT1 PTX3 PWP1 PXDN RAB15 RANGAP1
RAPGEF2 RASA1 REEP1 RELA RELB RGCC RGS4 RHOB RHOBTB3 RND2 S100A2 S100A7 S100A8 SC5D SCG5 SCUBE2 SDC1 SEL1L3 SELE SERHL2 SF1 SIGLEC15 SLC15A2 SLC1A1 SLC35D1
SLC35F2 SLC38A1 SLC7A5 SOCS2 SOX10 SOX11 SPIN1 SPRY4 SRPRA SUSD4 SUSD5 TCEAL2 TCL1A TES TFAM TFPI2 TIMP3 TIPRL TMOD1 TMSB15A TRAPPC3 TSC22D1 TSPAN5 TTC39A TWIST1
UBE2E3 UBR4 UCHL1 UQCRFS1 USP11 USP9X VAT1 VCL VPREB3 VTCN1 WWC1 XYLT1 ZBTB20 ZEB1 ZFP36L2 ZFPM2 ZNF185 ZNF22 ZNF423

Down-regulated or lower (250):
A2M ABCC5 ACKR3 ACSL1 ADA ADAM9 ADAMDEC1 ADAP2 AGR2 AGTR1 AKR1B10 AKR1C1 AKR1C2 AKR1C3 ALDH1A1 ALDH1A3 ALOX5AP AMPD3 ANXA1 AOC3 APOE ARHGAP29 ARHGAP6 ARHGDIB ATRN
ATXN1 BTBD3 C1QA C1QB C1S C2CD5 C3AR1 C5AR1 CALD1 CALML4 CAMK2N1 CASP7 CCL13 CCL2 CCL20 CCL5 CCL8 CCR1 CD14 CD163 CD209 CD99 CDH1 CDS2 CEACAM1
CEACAM5 CEACAM6 CENPB CENPU CFB CFH CHN2 CLEC11A CLEC3B CLEC4A COCH COL15A1 COL21A1 COL4A5 COXFA4L2 CPD CPS1 CRNKL1 CRYBG3 CSNK2A1 CST7 CSTA CTSC CTSH CXCL1
CXCL5 CYP1A1 DACH1 DDRGK1 DEGS1 DENND1B DENND4C DKK3 DPT DSC2 DSG2 DSP DSTN DTL EIF1AY ENPP2 ENTPD1 EPCAM ERAP2 ETNK1 F5 FCER1G FGF13 FGFR1 FKBP1A
FLNA FRMD4B GALC GALNT6 GASK1B GDF15 GINS1 GNA11 GNA15 GOLM1 GPNMB GPR137B GPR65 GREM1 GZMB HBEGF HEBP2 HERPUD1 HOPX HSPA2 IDH3B IFI44L IFITM1 IGFBP2 IGFBP5
IL1R1 IL33 INSM1 IQCK IRAK3 ITGAM IVNS1ABP JAG1 JUP KCNJ2 KCTD12 KDM5D KIF16B KRT15 KRT18 KRT23 KRT8 LAMB1 LAP3 LIMCH1 LITAF LPAR6 LSM5 LUM MAF
MAN2A1 MAP3K8 MBP MCAM MCM6 MGLL MGP MKKS MMP1 MPO MS4A4A MYRF NELL2 NKG7 NOP56 NPTN NSFL1C PANK2 PCLAF PCNA PCOLCE2 PCSK5 PDGFC PDIA4 PDLIM3
PEG3 PERP PITX1 PLA2G7 PLCB1 PLCB4 PLOD2 PPP1R16B PRKCH PRNP PTK2 PTPRA QPCT RAB11FIP2 RAB38 RAB40B RARRES1 RARRES2 RASSF2 RBM47 RBPJ RCBTB2 RELN RGS10 RIN2
RNASE6 RPS4Y1 RRBP1 RRM1 SAMSN1 SAP30 SDC2 SELENOP SERPINA1 SERPINF1 SERPING1 SFN SGCB SLAMF7 SLC24A3 SMAD7 SMPDL3A SMYD2 SNRPB SNRPB2 SNX11 SNX5 SORBS2 SPARC ST6GALNAC5
STAB1 TASP1 TBC1D31 TCN1 TCTN1 TFF3 TGFBI TGM2 TLR4 TM9SF3 TMEM176A TMEM176B TMEM230 TMEM45A TMX4 TOM1L1 TOX3 TSPAN4 TXN TYMS TYROBP VSIG4 XCL1 YWHAB ZMAT3
